HEMK1
Homo sapiens, CM4AI KOLF21J CRISPRi Gene Perturbation Atlas, Harmonizome

Up-regulated genes (229):
NIPAL4, TEX48, LOC124900192, AADACL4, FNDC9, TM4SF20, OR11A1, TAS2R46, STARD6, LANCL3, FAM90A11, KNG1, PDE7B, RNF17, IDO2, CRB1, GNAI1, TP63, DLX1, RAX, SLIT2, DKK1, RAET1G, MORN5, LRRC56,
TFDP2, TNNC2, SLC17A3, TAF4, TESPA1, PLEK, PPP3CA, CCR9, VAV1, PCP2, SP5, GPR146, SERPINB7, RFC1, PALS2, PRSS57, TAS2R3, IL10, ACKR3, LRRC26, DLX4, ARHGAP25, KRT80, LOC124906892, TRIM31,
C1QTNF1, EXOC3L2, MINDY4B, MEFV, SNAPC1, EMP1, ITGAM, DSG3, C8orf74, CFAP97D2, PSKH2, RGS9BP, CD180, HK3, GRAPL, WT1, SMPD3, CSNK2A2, TERB1, LHB, TTLL8, IL7R, CMTM2, IGLON5, GPR52,
TBL1XR1, IRX5, BHLHA9, PRPSAP2, UGT2B4, GBP6, MOV10L1, SEC14L1, EGR2, BMP7, RHOXF2, CNGB1, KLF2, GJC2, TEKTIP1, LRRC43, HTR3E, OCM2, TAS2R19, CLDN24, TMEM132D, CXorf65, PLET1, SLC23A3, LY6G6D,
FZD9, EBI3, PTPN7, CIMAP1B, ADAM20, PDYN, CYP2D6, ICAM4, HTR3C, TP53TG5, BTN1A1, MSX1, MAB21L3, TNFRSF14, DPEP1, SPRN, IL17B, CD6, SLC22A1, CHRNG, AKR1C4, SOHLH2, PRF1, CPA2, TMEM187,
RFPL2, IL33, SULT1A2, MUSK, MCHR2, TRADD, MSANTD1, HBZ, IGFL2, SPACDR, FAIM2, TNIP3, HSPB9, CASP4, GPR35, CCR4, CATSPERD, DLK2, ADGRA1, CTXND2, PRND, SPINK14, NOTCH2NLR, SGCD, TSLIG3B,
ASTN1, TIMD4, TIMP2, KIF12, NUTM2B, ALDOB, RDH8, EGLN3, MCC, PCDHGB7, SLC4A1, TDRP, GLIPR1L2, NTRK1, FRMD8, OR1R1, DRP2, DCAF4, H3-7, GNLY, SPATA31H1, MPIG6B, DBX2, KLHDC1, GADL1,
SMIM38, CBLN2, DIPK2B, DYNLRB2, PATE1, LY6K, GRXCR1, C5orf46, DHRS9, ALDH3A1, MIOX, DEFB106B, IRX1, SIK3, ASCL1, LTB4R2, RASGRP3, DIPK1C, GPR4, MC4R, ZNF365, NKX2-5, ANXA13, SKOR2, HNF4A,
PRSS33, MTERF2, ESRRG, SLAMF1, PKD2L1, KCNJ1, MS4A12, ARHGAP20, UBQLN3, DDC, SASH3, RUFY4, RSPH4A, DICER1, H3C13, MB, ZAR1L, ATG2B, TRAF3IP3, DMP1, AVPR1B, ROM1, LPO, SRL, SLC2A5,
NANOS3, DCAF13, OR2B6, CLCNKA
